GSTM3
Homo sapiens, Harmonizome dataset LINCS L1000 CMAP CRISPR Knockout Consensus Signatures

glutathione S-transferase mu 3 (brain). Cytosolic and membrane-bound forms of glutathione S-transferase are encoded by two distinct supergene families. At present, eight distinct classes of the soluble cytoplasmic mammalian glutathione S-transferases have been identified: alpha, kappa, mu, omega, pi, sigma, theta and zeta. This gene encodes a glutathione S-transferase that belongs to the mu class. The mu class of enzymes functions in the detoxification of electrophilic compounds, including carcinogens, therapeutic drugs, environmental toxins and products of oxidative stress, by conjugation with glutathione. The genes encoding the mu class of enzymes are organized in a gene cluster on chromosome 1p13.3 and are known to be highly polymorphic. These genetic variations can change an individual's susceptibility to carcinogens and toxins as well as affect the toxicity and efficacy of certain drugs. Mutations of this class mu gene have been linked with a slight increase in a number of cancers, likely due to exposure with environmental toxins. Alternative splicing results in multiple transcript variants. [provided by RefSeq, Nov 2008] (NCBI Entrez Gene Database, 2947)

Link: https://ncbi.nlm.nih.gov/gene/2947
Set type: gene perturbation
Association: gene-gene associations by differential expression of gene A following perturbation of gene B
Measurement: gene expression by L1000 assay

Increased expression (250):
RPS4Y1, AQP3, LTF, TXNDC9, BBOX1, CXCL14, EIF1AY, PITX3, KRT5, KDM5D, S100A7, KCNJ15, FABP7, TUBB2A, CXADR, GABRP, TM4SF1, KRT15, SERPINB2, CLDN10, CSTA, BAMBI, HSPA2, MT1G, ADM,
GNAS, TACSTD2, MAL, PODXL, DDX3Y, BTG3, S100A8, ISG20, DDIT4, PDZK1IP1, TCTA, SRPX, PLIN2, EMX2, CASP10, KRT14, TLCD3A, TFPI, GATM, QPCT, CDKN1A, CXCL5, SERPINA3, H1-2, CD59,
HEY1, COG7, CCL20, DIPK1A, ARMCX6, CXCL8, CEACAM1, PCOLCE2, RORA, CRYBG1, PRAME, TPPP3, LGALS13, RGS10, MT1X, RTP4, KCNJ16, HS2ST1, MT1F, CLEC2B, PAK1, EAF2, PSME1, MT1HL1, MSMO1,
TSPAN12, SRGN, PCSK1N, IGFBP4, DNAJB9, HSPA6, MEN1, GDF15, GALC, CXCL1, LY96, FOS, SLC15A2, TP53I3, CD69, H2AC6, AAMDC, CAPN3, RRAS2, RGS4, LBH, IL33, KRT10, COTL1, CDH1,
BCL2A1, MT1H, CTSH, SKIC8, TCN1, FABP5, GPR65, ALCAM, RCAN1, RARRES1, HMOX1, NDN, FOSL2, DEFB1, SLC47A1, MMP7, KRT17, GSTP1, GRWD1, S100A9, GALNT14, GPX7, CHI3L2, SLA, TMED3,
FOLR1, FKBP11, ALOX5AP, CLTB, SLC22A4, CPM, JPT1, SCGB1D2, ID3, PROM1, S100A14, TNFAIP3, CEP15, C1GALT1, HPGD, MALL, SERPINB6, GOLT1B, SH3GLB1, HOPX, S100P, DKK1, CREM, NME4, TIMM9,
DNAJC12, NDUFA9, LCP1, CEMIP, DNASE1L3, CHI3L1, SAT1, PMEL, EIF4A3, SAMSN1, CHST7, ARHGDIB, CYTIP, UROD, INAVA, NME1, TEX10, H2BC12, TGFBR3, PSCA, KHDRBS3, KRT7, TSPAN8, S100A2, SCGB2A2,
DHRS9, SST, CETN2, DOK5, NFIL3, ITM2C, CRYM, RGS2, ADPRM, LIPT1, MT1E, ATF3, IL6R, ECM1, WWC1, HILPDA, KRT6A, NPY1R, TGM2, MLH1, KRT6B, KLF10, ORC4, EFNA1, TNFAIP8,
MYO1C, SLC17A3, OLFML3, CCNB1IP1, PMAIP1, ALDH3B1, SPINK5, ACAA2, SMAGP, NPC2, CRYAB, JMJD6, NPTX2, CXCL12, CD74, DMAC2L, TMEM176A, DDX11, AGA, TRIAP1, XCL1, SLPI, SLC2A3, TBP, COCH,
AGT, LXN, H2AC25, CDH6, OCRL, HTATIP2, CH25H, RALA, NDRG1, P4HA2, USP36, DRC9, FSCN1, SOAT1, MARCKSL1, AK4, CXCL6, ELF5, CGRRF1, NSG1, SERPINB5, RPL36, SLC2A10, C3, YBX3

Decreased expression (248):
XIC, EIF5A, CCNB1, SFRP4, RB1, FIS1, SLIT2, SEMA3C, NBPF10, COMP, PTCH1, MMP2, ZNF160, ZNF721, CASP2, HNRNPL, SULF1, TWIST1, DNAJA3, CADM1, SMC1A, FBN2, IGF2BP3, OPHN1, SCD5,
FBXW12, HNRNPA3, THBS4, SERINC5, EIF2S3, TPSAB1, RAD21, STK10, GUSBP3, ZBTB20, GATA2, ESR1, PRR11, ITM2B, CTSZ, SRSF1, SLC38A1, DLG1, CST3, PBK, GPSM2, BTBD3, PXDN, ZNF423, RAD23B,
SLC12A2, HAUS2, MYBL1, MECOM, MGP, STT3A, SLC26A2, WWC3, TENT4A, SCARB2, DDX3X, TGOLN2, COL1A2, SIRT3, PTGIS, F13A1, ANO1, LTBP2, NEAT1, FBN1, ABHD17A, ECT2, NOTCH2NLA, TNS3, LTBP1,
DIP2A, ZBTB18, AHNAK, PAFAH1B1, CYBB, RIN2, HNRNPA2B1, CTNNB1, COL15A1, MAPKAPK5, FILIP1L, ATP8B1, DOCK9, RBM26, BLTP2, ERAP1, CAV1, MCM7, ABCA2, PNN, MN1, MAP7, ENPP1, ANP32E, DPYSL3,
ZNF652, ZNF611, PHACTR2, FZD2, GOLGA8A, CES1, KANK2, LRCH4, BBX, PRDX2, DDR2, HNRNPH1, HELLS, KMT5B, ATP2B2, PWWP3A, HNRNPA0, ADIRF, TCF4, ALDH2, STK39, SRSF11, SPIN1, COL10A1, PRKAR1A,
SLC35D1, ELN, NRN1, PDGFRL, MTCL1, CCNL2, ABHD3, PRRC2A, CILP, TTC3, CLU, TSPAN5, TCFL5, DDX17, PAX6, CAV2, IRS1, PRKDC, CHIT1, NKTR, MICAL2, GSN, MACF1, ZFAND5, MAN2A1,
DLX5, HNRNPR, CPT1A, GTF2H3, ZFPM2, CEP55, PBX3, OGT, SYNE1, PILRB, HECA, TRANK1, KMT2A, CSF2RB, CTSK, PEG3, ITGB3, PNISR, PTPN11, ADAM9, VPS13C, MMP9, BST2, PJA2, BSG,
ENTPD4, TSPYL1, ARGLU1, RRM2, GALNT7, ZZEF1, CUX1, CPA3, CNTN1, HNRNPM, TSC2, ADCY9, OGN, ASPN, ARHGAP32, ROBO1, C2CD5, ARHGAP29, RPS6KA5, ZNF665, EHMT2, MFAP2, EVA1B, IGHMBP2, ZNF91,
CDCA4, CBX6, TNK2, PPP3R1, NPM3, AUTS2, COL5A1, PDPK1, CYP2B6, SRSF4, MSANTD2, ASPM, PDE10A, UPF3A, LUC7L3, BAG6, CBX1, FBXO21, H1-0, SLC35E2B, FOXD1, BCLAF1, DXO, PPP3CB, FOXF1,
PPP3CA, AHCYL1, ANKS1A, ABCF1, ARHGEF12, RHOBTB3, SRP9, LOXL1, ERG, COL6A1, ERBIN, CSAD, TRRAP, PFDN6, CLIC3, GINS1, GFRA1, TMCC1, FUBP1, GMCL1, TARDBP, TRAM1, HMGCS2
